Organism: Homo sapiens
Source: Enrichr library LINCS L1000 Chem Pert
Set type: genes differentially expressed after treatment with a drug or compound
Resource: https://clue.io/

Up-regulated or higher (51):
- ABHD6 (abhydrolase domain containing 6, acylglycerol lipase)
- AGL (amylo-alpha-1,6-glucosidase and 4-alpha-glucanotransferase)
- AHCYL2 (adenosylhomocysteinase like 2)
- ALG12 (ALG12 alpha-1,6-mannosyltransferase)
- ARHGAP33 (Rho GTPase activating protein 33)
- ATP6V0E1 (ATPase H+ transporting V0 subunit e1)
- ATP9A (ATPase phospholipid transporting 9A)
- ATXN10 (ataxin 10)
- BAHCC1 (BAH domain and coiled-coil containing 1)
- CCND2 (cyclin D2)
- CEP85 (centrosomal protein 85)
- CFAP68 (cilia and flagella associated protein 68)
- CLEC7A (C-type lectin domain containing 7A)
- COPZ1 (coat protein complex I subunit zeta 1)
- CPSF4 (cleavage and polyadenylation specific factor 4)
- DBI (diazepam binding inhibitor, acyl-CoA binding protein)
- EIF5A (eukaryotic translation initiation factor 5A)
- EPHA3 (EPH receptor A3)
- ETF1 (eukaryotic translation termination factor 1)
- FN1 (fibronectin 1)
- HBB (hemoglobin subunit beta)
- IL13RA1 (interleukin 13 receptor subunit alpha 1)
- IL1R1 (interleukin 1 receptor type 1)
- ITGA10 (integrin subunit alpha 10)
- KAT7 (lysine acetyltransferase 7)
- KDM4A (lysine demethylase 4A)
- KHDRBS3 (KH RNA binding domain containing, signal transduction associated 3)
- KIF18B (kinesin family member 18B)
- KNG1 (kininogen 1)
- LCN2 (lipocalin 2)
- LPCAT4 (lysophosphatidylcholine acyltransferase 4)
- MAP1LC3B (microtubule associated protein 1 light chain 3 beta)
- NOTCH1 (notch receptor 1)
- NRTN (neurturin)
- OGFOD1 (2-oxoglutarate and iron dependent oxygenase domain containing 1)
- OR10J1 (olfactory receptor family 10 subfamily J member 1)
- PATJ (PATJ crumbs cell polarity complex component)
- PGAM1 (phosphoglycerate mutase 1)
- PHKA1 (phosphorylase kinase regulatory subunit alpha 1)
- PLIN3 (perilipin 3)
- PLPBP (pyridoxal phosphate binding protein)
- PLXNB2 (plexin B2)
- PPIC (peptidylprolyl isomerase C)
- PRY (PTPN13 like Y-linked)
- PSG3 (pregnancy specific beta-1-glycoprotein 3)
- PWP1 (PWP1 homolog, endonuclein)
- RAB11FIP2 (RAB11 family interacting protein 2)
- TAPBPL (TAP binding protein like)
- TDRD3 (tudor domain containing 3)
- ZNF329 (zinc finger protein 329)
- ZRSR2 (zinc finger CCCH-type, RNA binding motif and serine/arginine rich 2)

Down-regulated or lower (30):
- ABCF3 (ATP binding cassette subfamily F member 3)
- ATF7IP (activating transcription factor 7 interacting protein)
- ATG9A (autophagy related 9A)
- BBX (BBX high mobility group box domain containing)
- BMP2K (BMP2 inducible kinase)
- CACNG5 (calcium voltage-gated channel auxiliary subunit gamma 5)
- CALU (calumenin)
- CCHCR1 (coiled-coil alpha-helical rod protein 1)
- CCL5 (C-C motif chemokine ligand 5)
- CDC40 (cell division cycle 40)
- CDHR5 (cadherin related family member 5)
- CDK16 (cyclin dependent kinase 16)
- CDT1 (chromatin licensing and DNA replication factor 1)
- CHD3 (chromodomain helicase DNA binding protein 3)
- CHD7 (chromodomain helicase DNA binding protein 7)
- DNAI2 (dynein axonemal intermediate chain 2)
- DNAJC9 (DnaJ heat shock protein family (Hsp40) member C9)
- DYRK1B (dual specificity tyrosine phosphorylation regulated kinase 1B)
- EDDM3B (epididymal protein 3B)
- EHMT1 (euchromatic histone lysine methyltransferase 1)
- HCG4B (HLA complex group 4B)
- HEBP1 (heme binding protein 1)
- HLF (HLF transcription factor, PAR bZIP family member)
- PRDX6 (peroxiredoxin 6)
- PSMG1 (proteasome assembly chaperone 1)
- PTPRJ (protein tyrosine phosphatase receptor type J)
- SLC2A6 (solute carrier family 2 member 6)
- STAMBP (STAM binding protein)
- SZRD1 (SUZ RNA binding domain containing 1)
- USP14 (ubiquitin specific peptidase 14)

Set: CPC017 A549 6H-dicyclomine hydrochloride-10.0
